K562 ROSCOVITINE 10UM 24H
Homo sapiens, Enrichr library Sciplex Drug Perturbation Signatures 2025

Set type: genes differentially expressed after treatment with a drug or compound
Resource: https://jaspar.elixir.no/

Up-regulated or higher (498):
DCBLD2, ZC3H7A, TENT2, LUC7L3, RPL14, TPM3, EYS, TPR, MYH10, LMBRD2, RPL10A, RACK1, ZNF335, GABRG3, RFX7, PRPF40A, MARCHF6, CDK6, USP22, PDZD8, NELFE, ADH5, MELK, KCNQ5, GK5,
LPIN1, CAPRIN1, CCNT2, SAMSN1, EYA3, DHCR7, TMC6, HEPH, ZNF562, MBOAT2, PPFIA1, TMPO, ISG20L2, PARN, XXYLT1, PUM1, ARHGAP18, ATP1A4, BAZ1A, NSUN6, KIF24, UGCG, STYXL1, KDM6A, NAP1L4,
ZNF207, BACH2, MUSK, WDR59, CPED1, AK4, EMC3, IL12RB2, GNB1, HINT1, TRAM1, NFATC3, SPRED1, ZNF518B, MECP2, ACO1, GAPDH, POM121, RNASET2, GANAB, RAI14, PTPRA, DIAPH3, HM13, PLEC,
ZFR, CALU, CANX, NETO2, EXOC6, HSDL2, TMBIM6, GRAMD1A, BLMH, ZSCAN5A, ZNF789, SRGN, FBXO34, PAFAH1B2, PKP4, SCD, USP45, VPS72, BAIAP2L1, FANCC, COA1, VPS33B, OSBPL9, RBBP4, USP37,
SUV39H2, RANBP1, CAPZB, RPLP1, DECR1, RPS3, RFWD3, CHCHD3, PHTF2, ATP6V1D, JPT2, NMU, EIF4G3, BRD1, ABL1, PEX26, VEZT, BLTP2, NUP107, DDX39B, SESN1, PPP2R2A, YWHAZ, BIRC6, GRB10,
ASCC3, ESYT1, SUPT6H, ORAI2, ZNRF3, CENPP, MEIS2, PRRC2B, SMARCC2, HNRNPUL1, SQLE, HSPA4, LDAH, SFSWAP, P2RX1, UBE3A, MDN1, TRIM56, KDM3B, ETFA, AFF4, THRB, DIDO1, KLHL18, GAPVD1,
ENOSF1, GTF2H3, RLF, NACC2, PEAK1, ANKRD17, NUP153, RPTOR, EXOC4, EIF3A, SYPL1, VWDE, RUNX1, NEMF, PIEZO1, TALDO1, UBE2G2, ACTR3C, SH3D19, ARHGAP11B, CLOCK, SCFD1, SSBP4, SDHB, WDR45,
CNBP, DDX46, TTLL12, KIF21A, SEPTIN9, ANKFY1, RSRP1, ACSL4, LARP4B, SEC11A, ATAD5, FLOT2, MGA, ADAMTS14, COMT, SPTBN2, DEK, TCTN3, VKORC1L1, UBA2, RUFY1, ZBTB20, SMG6, UNK, IMMP1L,
EZR, NR2F2, GPR137, NUCB1, VPS53, MYOM1, BRCA1, CEP290, ELAVL1, FAF1, TRAP1, IGF2BP1, TRIM44, UBE2D3, RCC2, PPM1F, DNM1, KYNU, CAMKMT, P4HB, RHOBTB3, PARD3, DFFA, DNAJC11, GLS2,
RBM15, LIMS1, DYRK1A, PNPT1, CMIP, PTPN7, TBK1, ATXN2, PLA2G12A, HSPA1A, NGLY1, COG4, HMGA1, RAD51B, GALNT11, GATAD2A, EEF1A1, SSR2, TLK2, ECPAS, CHIC2, PTK2, IKBIP, STOM, BCAP31,
LRBA, ELF2, PUS7, NAA11, IMMP2L, CCDC6, TUSC3, XPO5, EIF3B, CNOT10, XPNPEP3, CREM, CTDSPL, RBBP8, RTN4, LAMTOR4, ATP5PF, GPBP1L1, ERCC6L2, FUBP3, CORO1C, PTRH2, SHPRH, MCM3AP, UTP4,
HMGCS1, EXOC6B, DDX3X, CCAR1, TMEM181, CASP2, LRRC4B, NBAS, SMC6, IST1, RABGAP1L, ITGB3BP, XRN1, XPO6, AK3, POLA2, OXSR1, LIMD1, MTDH, MYO19, FUS, ALG8, SEC63, HDLBP, NRIP1,
RRM1, DCAKD, SRSF4, USP33, CDC45, COX6A1, MNAT1, RCOR1, ARPC2, UBE4A, TIPRL, TBC1D5, GATAD1, VEPH1, SYNGR2, SF3A3, SGMS1, CRPPA, WRN, COQ10B, RPL32, TUBA1C, MAEA, TRAPPC13, KLHL22,
SH2B3, VOPP1, SMYD2, MAN1A1, MCFD2, NAA25, CHD9, ACTR2, PTGES3, NIPAL3, NUDT3, AP2A1, SPCS3, FLNA, RNASEH1, NUP214, COX5B, DDOST, TBCA, PTPRB, ATP11C, ZGRF1, TCEA1, ST3GAL2, RBM26,
DENND1A, LONP2, SINHCAF, MBOAT7, SMG7, NASP, SUGP1, PHIP, DNAJB14, INVS, PSEN1, GATAD2B, ZNF445, PDE8A, SRPK1, ANKRD28, RPS5, SKA2, CENPK, GLO1, SLC25A1, FHIT, TAF15, CRKL, ADNP,
LRP8, IQGAP2, AMFR, REPS1, CPQ, MSH3, CDH12, ABI2, TNIK, RPS6KA2, ARID1A, CWC27, PAN3, PCDHB16, CTDSPL2, AP3D1, PA2G4, TMEM164, ITGA2B, KLHL23, RPL18, YES1, TTF1, CFDP1, EPHB6,
ATRX, RPLP2, GALE, PSIP1, BID, ELOVL7, ARHGAP24, GSPT1, CCDC91, CMC2, COX7A2, CRY1, ANKIB1, UIMC1, LARS2, ACER3, UBR4, TTL, NT5DC3, PRDX5, RPL35, LPIN2, GDA, SCMH1, MRPL40,
TRRAP, TPGS2, SPECC1, PHLPP1, PPARGC1B, FOSL1, FANCI, GPC6, CMC1, HARS1, ATP5PD, UQCRH, STAT3, ALDH1A2, TYW1, AKAP9, IWS1, CENPU, ESRRB, HBG1, KDM1A, KANSL1, TYK2, GPC5, LIN54,
UBAC2, RPRD1B, YWHAB, DROSHA, MLEC, CCNY, NUDCD3, FLAD1, SNX4, AK1, ADNP2, PAK1IP1, CARNMT1, NCAM2, AP2M1, SMIM44, EIF3I, OLA1, CCDC12, LMBR1, CRACR2A, CHCHD2, ATAD2, MBTPS1, QTMAN,
HADHA, CHERP, RCSD1, PHF19, SLC38A1, RNF168, ZNF124, PHACTR1, HNRNPU, TRPM7, PDE4D, PDS5A, VTI1A, THOC1, TASOR2, ARHGAP21, BRWD1, SERP1, SLC25A40, CSPP1, PHYKPL, PSME4, DNAH14

Down-regulated or lower (499):
LYN TOP2A SCAND3 MCM9 TOMM20 THADA SREBF2 DOCK8 TSPAN14 SEC24B MARK2 PPHLN1 EGFL7 PPP2R3C ZFYVE28 INTS9 SESN2 PLEKHA5 PTP4A2 LDLRAD3 STRIP2 XPR1 SLC1A5 NUSAP1 OSBPL8
LTAP1 RPL7L1 NFAT5 NCALD JARID2 ATXN7L1 CREBBP JAK1 DTNBP1 TMEM120B ZNF106 TMEM245 SMCHD1 ZDHHC17 MYO18A UBE2H KLHL24 HMGB1 PPP1R9B ZFPM2 PBRM1 NDC1 CBL NRDC CD164
CFAP251 SNX14 MAST4 UBR2 TNRC6B PDCD6IP USP3 OPA3 TRAPPC9 CRK SLC7A6 MICU1 ABL2 CNOT1 SND1 PDSS2 CRADD RCC1L PIF1 ANK1 PDIA3 MTIF2 FXR1 CMSS1 HIBADH
SMAD3 ARRB1 BAZ2A FAM13A RABGAP1 TBC1D14 OGDH AOPEP PTPRC KIAA0232 VPS8 CYB561 CLASP2 SSH1 SNX29 FAF2 HNRNPR MKI67 TULP4 INSIG1 CDC14A MYO3B TRIP12 LAMP2 KDELR2
FBXO42 RPS10 ASH1L DCP1A USP24 UBE2K PCMT1 SQSTM1 ATAD2B MAP2K1 PARD3B SIK2 PRPSAP2 UCK2 RSU1 CLIC4 EIF4G2 CLTC DSCAM RNF115 KIAA0319L KIAA0513 TNRC18 USP20 STON2
NCAPD2 SLC71A2 NFIA N4BP2 PPM1D SSBP3 FBXO28 BPTF FAM13B ZNF451 MBNL1 FBXL20 ADAMTS3 PIAS1 TPST2 AVL9 MYLIP TFCP2 MOB3B ZNF367 KDM4B WDFY2 AMBRA1 MKLN1 WAC
PPP4R3B FBXL17 SMARCA4 DEAF1 BIN3 SMC4 KMT2E LRP12 HMGCR METTL15 UBE2O NEDD4 TRIM24 U2SURP HSPA8 ZNF804B CAP1 SOX5 MACF1 ZMYND8 FAM193A ATP11B GGA3 BRIP1 NDUFS4
SEC31A BMP2K AKAP10 TTC7B MEIS1 SCYL2 DNM2 UBR3 GNA13 RPS6KA3 SPRED2 SLC6A8 FAM222B HSP90B1 SMURF2 ACBD6 MAP4K4 ERC1 WWP2 HELZ GFPT1 DIP2A PRKCB SLC9A1 ACTN4
CDK12 DNAAF9 EXOC2 SAFB2 OGT ZCCHC7 TFRC ASPM ANO10 SORBS1 SLC2A3 TMEM156 CSDE1 KMT2A STRN3 PRRC2C KMT5B SMC1A CDC42BPA H2AC6 AFF1 MAPK8 TAOK1 NFIX NDUFAF2
ERBIN NR3C1 TNPO3 ARID4B PDLIM5 AGO3 YARS1 HIP1 DNAJC6 RPS19 PACS1 PRKAR2B PPM1H ARL15 OSBPL3 EPRS1 NFE2L2 CCDC138 HSPA5 TIMM44 GABRE SOS1 RPL3 DHX8 CEP70
ARFGEF1 TMCC1 RPS17 TAGLN2 KDM2B SNRNP40 ESRRA AAK1 HNRNPA2B1 ARHGAP12 ILF3 RCL1 FAM120B MIER1 POLE2 AGPAT3 TULP3 EGLN3 ZNF765 ETF1 MARCHF3 FAM168A H3C4 MEF2C BRD4
CCNF LIN28B STIM1 ABHD2 ERMAP PKM HERC2 PCM1 AK2 TBCE WDR7 MED13L PLIN3 TAC4 JAK2 BRIX1 TET3 OCIAD1 MARK3 RAB28 TTC27 CUX1 SS18 USP32 LARP4
SLC5A3 MOB1B WDFY3 WTAP ZDHHC20 RNF24 SEC24D EFTUD2 KDM2A DGCR2 FAM117A BAZ2B YWHAQ TRPC4AP EIF4B RAB6A CDK8 DLG1 KIF14 TRIM28 PLCL1 CNKSR3 MFN2 ZC3HC1 CDC25C
F2RL3 GSE1 CASS4 SCAI BNIP3L RERE KIF13A NIPBL CDK13 NEBL APLP2 EPB41 CENPF AIG1 ANTXR2 CTPS1 GTF2F2 ZFAND3 TPX2 EXOSC7 SNX3 CMBL RAD21 ABCA7 POLR2A
ANGPT1 GOLGA2 TBL1XR1 KMT2C GART VCPIP1 GLG1 MPHOSPH9 JMJD1C SPPL3 SRRM2 RSBN1L GPSM2 KIF20B BCL2L1 ATP2A2 ATMIN TRAPPC12 FYCO1 MLXIP MAP4 DDHD1 CUL5 GOLGA4 ENSA
SLC6A4 TGFBR3 PLCD1 MACC1 PIGU LDHA RAB18 TIMP1 VCL NCOA7 THEM4 CCDC88A EEF1D STXBP5 FBXL5 MSI2 COP1 NOL4L STRBP DMD ILRUN RUFY2 CEP170 PHACTR4 RALGAPA1
CEP85L BRAF SERINC3 ZFPM1 MON2 HDAC8 DESI2 SMYD3 TOR1AIP2 NSD2 SMG5 ADGRB3 PPP6R2 ASAP1 ZZZ3 PI4KA AGAP1 PTMA MCU PUM2 TASP1 RPSA ADARB1 SSBP2 NCOA3
CAPN2 FOXO3 PPP1R21 HP1BP3 UBE3C SLMAP LNPEP PIBF1 FUT8 WASF2 SIPA1L1 KNTC1 ITCH CEP350 ANO6 ROCK2 TENM1 NR2C2 KLHDC10 GALNT10 METAP1D UNC13B PPIL2 KANK2 RPL36
SPOP PPP1R12A PTBP3 RIPOR3 FBXW7 FOXJ3 BAIAP2 ESCO1 DNMT3B PARPBP PML VIM PRKCA PRKCI APOC1 THAP7 PHF21A SLC25A21 RAPGEF2 NCOR1 CALN1 AQR PIP4K2A RPS6KC1 RNF216
HNRNPC GTF2I UBN2 COPB1 SOX6 RDX RPL11 TLN1 PFKL YJU2B KRT8 UTRN VMP1 SLC16A1 MACROD1 PWWP3A SMURF1 MRTFA DNAJC5 NEDD4L P4HA1 METAP1 RSF1 MRPL48
